Gata4 ablation S105 phosphorylation site mouse GSE30314 sample 838
Mus musculus, Enrichr library Gene Perturbations from GEO

Study: GSE30314
Set type: genes differentially expressed after knockdown, knockout, mutation or overexpression of the named gene
Resource: http://www.ncbi.nlm.nih.gov/geo/

Up-regulated or higher (305):
Ces1d, Akr1e1, Dhrs11, Inmt, Zfp943, Bcl6b, Gdap10, Smco1, Mrps27, Wfdc1, H2-Aa, Tgtp1, Mfap5, Hbb-b1, Haus8, Apold1, Eci1, Bpgm, Gm13375, Dleu2, Uqcc6, Wdfy1, Trpc3, Pde1c, Gpihbp1,
Aspn, Pyurf, Cxcl9, Acbd4, Ech1, Fitm1, Scrn1, Mylk3, Pdp2, 4933432I09Rik, Acsl1, Gng10, Ucp3, Alg6, Apol7c, Pm20d1, Gprc5a, Cd9, Tomm20l, Crabp2, Cacna1g, Il15, Tuba8, Sun3, Cdc14b,
Rhob, Dusp1, Gmpr, Dsg1c, Pdzd2, Angpt1, Cox6a2, Tppp3, Abca5, Abcd2, Prr11, H2ac4, Fbln2, Tfrc, Nr4a1, Lsm4, Sprr1a, Chac1, Tecr, Per1, Selenbp1, Gpr137b, Smim3, Postn, Alad,
Mri1, Gpr75, Yipf7, Gypc, Iigp1c, Gfra2, Nmrk2, Akr7a5, Snora61, Gzma, H2-Eb1, Ddit4, Fgf16, Mrgprh, Tmem100, Adhfe1, Echdc2, Hfe, Snord14d, Kcnj2, Lgals6, Gpr22, Nnt, Sh2d4a, Hcn1,
Dhrs7c, Snrpe, Rgcc, Mlf1, Stk17b, Colgalt2, Rpp25, Kcna5, Tsc22d3, Zfp36, Dguok, Gm12618, Mest, Errfi1, Cish, H2bc9, Chchd1, Ccna2, Rnf125, Spon2, Hopx, Prim1, Lrrc28, Slc25a31, Ggps1,
Hrc, Itgb6, Igkv5-43, Lgi1, Olfr100, Klhl38, Lrrn4cl, Cd74, Fitm2, Hba-a1, Csf1, Aph1a, Igfbp5, Hemk1, Hdhd3, Ephb1, Gm12888, Slbp, Pex11a, Ehhadh, Ddx59, Drd2, H2ac21, Cbr2, Fibin,
Plxdc1, Cyp2e1, Tagap1, Slc16a12, Fign, Alas2, Iigp1b, H2ac15, Phkg1, Amd1, Snora28, Mylk4, Myl4, Rgs2, Cpsf4, Mme, Nova1, Nbl1, Depp1, Slc25a34, Cntn2, Tspan13, Rbmx, Yjefn3, Crnde,
Rplp1, Cacna1h, Ston2, Eif1ad15, Fbp2, Drc8, Acnat2, Mitf, Acot2, Ptn, Hk2, Acadvl, Pamr1, Slco5a1, Dcps, Bcl7c, Spry4, Mtfp1, Lrrc3b, Igfbp6, Vmn1r58, Mir490, Mrpl22, Or1j15, Zfp1008,
Chek1, 1600029O15Rik, Cpt2, Ackr3, Acat1, Prnd, Rpl3l, Wdr83, Fam78a, Atp5me, Tmprss13, Perm1, Lyve1, Colec11, Lrrc14b, AW112010, Kpna2, Arrdc2, Gbp5, Ndrg4, Gm4841, Or8k30, Ercc6l, Pla2g5, Chchd6,
Igf2, Timcc, Hbb-bt, Ndufb10, Socs2, C1qtnf3, Elovl7, Kcnn3, Ift70b, Rhobtb3, Tnfrsf10b, Fam81a, Amph, H19, Dbp, Cmss1, Art3, Gm5796, B3gnt3, Usp2, Cyp4f18, Ppwd1, Vmn2r9, Gbp3, Tnc,
Slc25a33, Alox5, Hpgd, Kcnj3, Snord118, BC023105, Vsig2, Glrx, H4c11, Ear2, Ky, Tcap, Diaph3, Krt222, Dgat2, Tbx5, Gm5617, Ly86, Mmp15, Scarna17, AI593442, Plin5, Tnxb, Ctse, Gadd45gip1,
Orc6, Cxcl10, Oaf, Klk1b11, Irx3, 1810010H24Rik, Kcna1, Dok5, Amacr, Ttn, Rbl2, Slc2a12, Fmc1, Scd4, Or1ab2, Glt28d2, Slc40a1, Snca, Tmem37, Or10a49, Gm3579, Asb14, Vmn1r48, Mgst3, Osbpl1a,
Cytl1, Pkn1, Vtn, Nrep, Egln3

Down-regulated or lower (295):
Gm3892, Cnn1, Arg1, Prune2, Prkcq, H2-T24, Bex1, Sell, Arl8a, Kif26b, Zdhhc2, Shisa4, Serinc2, Slfn4, Myo1c, Lrp8, Kng2, Mmp3, Lrg1, Cysltr1, Igsf6, Paip1, Mlh1, Cx3cl1, 4833420G17Rik,
Cxcr2, Gnl3, Csf2rb, AI504432, Frrs1, Tpd52, Tmem267, Cep128, C4a, Xlr, Loxl3, Nt5e, Zbtb16, Clec5a, Tnfsf18, Cers6, Plac8, Star, Serpinb9b, Prkn, Vegfd, Gcnt4, Rai14, Plac9, Timp1,
Nxpe4, Pdpn, 3110040M04Rik, Crct1, Epsti1, Thyn1, Slfn1, Nudt11, Ogdhl, Psca, Ctss, Osmr, Shisa3, Slc17a7, Lfng, Uck2, Rbp1, Mt2, Myot, Ccl19, Ada, Meox1, Trem1, Zfp429, Unc5a,
Usp40, G530011O06Rik, Csf2rb2, Cdh3, Ptprf, Rsl1, Snora41, Cnksr1, Cd24a, Mpv17l2, Serpinb2, Lox, Tprkb, Trnp1, Ca13, Eppk1, Snora16a, Csrp1, Cd300lb, Hp, Lrmda, Vdr, Serpinb1c, Tspyl5, Fzd6,
Adam9, D7Ertd443e, Ccl21f, Pate12, Gsto1, Clec4e, Myh7, Sdc4, Dio2, Chil3, Tgfb2, Pak3, Chl1, Cyp2d40, Esd, Ctsh, Ifi213, Npr3, 3830403N18Rik, Abca6, Rasl11b, Mtus2, Gabra3, Slc22a4, Sorbs3,
Pdk3, Snap91, Adamtsl3, Ms4a6c, Ptk2b, Nubp2, Cyp7b1, BC094916, LOC100038947, Dysf, Fgf7, Gpx3, Cideb, Trip13, Sfrp2, Alk, Syndig1, Nxpe5, Saa3, Fmod, Coq9, Fgfr2, Tssk3, Igkv4-59, Cdsn,
Fbln5, Fstl4, Slc2a1, Dapp1, Tgfbi, Naip7, Zbp1, Ankrd2, Slc25a30, Itga11, Zfp874b, Selp, Mid1, Cthrc1, Casp4, Ccdc174, Tiam1, Duxbl1, Zbtb35, Ocel1, Il4ra, Ces2g, Ccn5, Prg4, Lgr6,
Ms4a6d, Cnn2, Hs6st2, Slc38a4, Trex2, Abra, Pirb, Grk3, Pou4f3, Thbs1, Emb, Prkab2, Or1o2, Ms4a4c, Ankrd45, Rnpep, Entpd4, Sema3b, Rfxank, Gnb3, Coxfa4l3, Eps8l1, Cfp, Ccn1, Cxcl5,
Il1b, Muc15, Il33, Adamts16, Otub2, Cemip, AI987944, Zfp931, Or2w4, Atf3, St6galnac1, Fcgr2b, Krt80, Ighv1-72, Acta1, Pilra, Ddhd1, Kcnj15, Igkv1-135, Ptx3, AK129341, Calr3, Slc16a3, Plk2, Phlda3,
Spp1, Ereg, Mmrn1, Or2c1, Gm5859, Snora3, Tubg2, Cp, Pxylp1, Pla2g7, Aldh1a2, Thsd7a, Cacna1s, BC022713, Armc6, Cytip, Ccl11, Ccl2, 4931414P19Rik, Igkc, Or2a57, Jchain, Cpxm2, Lamc2, Snord85,
4930578G10Rik, Eya4, Serpine1, Cxcl14, Dynlt1a, Cd1d1, Serpina3n, Mmp9, Or10c1, Zfp459, Igkv1-117, Prl2c5, Cops8, Myl1, B3galt2, Tmem254, Abi3bp, Ptgds, Edn1, Ppp2r2c, Nxpe2, Snapc1, Fkbp10, Or2y1g, Neb,
Myl9, Pcdh9, Igkv6-23, Fgf6, Otud6b, Sptlc2, Tmem260, Gm4924, Lgals3, Mir143, C3, Cfb, Cela3a, Gm3893, Ccdc182, Ccr2, Lcn2, Itgam, Mcm6, Bglap3
